# LJP009 MCF7 24H-AZD7762-10

Organism: Homo sapiens
Source: Enrichr library LINCS L1000 Chem Pert
Set type: genes differentially expressed after treatment with a drug or compound
Resource: https://clue.io/

Up-regulated or higher (60):
- ABCC3 (ATP binding cassette subfamily C member 3)
- ABHD4 (abhydrolase domain containing 4, N-acyl phospholipase B)
- ACOT13 (acyl-CoA thioesterase 13)
- AHNAK2 (AHNAK nucleoprotein 2)
- AKR1B10 (aldo-keto reductase family 1 member B10)
- AKR1C1 (aldo-keto reductase family 1 member C1)
- AKR1C2 (aldo-keto reductase family 1 member C2)
- AKR1C3 (aldo-keto reductase family 1 member C3)
- AMDHD2 (amidohydrolase domain containing 2)
- ANXA5 (annexin A5)
- CD36 (CD36 molecule (CD36 blood group))
- CD55 (CD55 molecule (Cromer blood group))
- CES1 (carboxylesterase 1)
- CHI3L1 (chitinase 3 like 1)
- DAD1 (defender against cell death 1)
- DDIT4 (DNA damage inducible transcript 4)
- DEPP1 (DEPP autophagy regulator 1)
- FGF13 (fibroblast growth factor 13)
- FLRT3 (fibronectin leucine rich transmembrane protein 3)
- GSTT1 (glutathione S-transferase theta 1)
- HMOX1 (heme oxygenase 1)
- HTATIP2 (HIV-1 Tat interactive protein 2)
- IDS (iduronate 2-sulfatase)
- IER3 (immediate early response 3)
- IFNGR1 (interferon gamma receptor 1)
- KDELR3 (KDEL endoplasmic reticulum protein retention receptor 3)
- KYNU (kynureninase)
- LAMP2 (lysosome associated membrane protein 2)
- LDOC1 (LDOC1 regulator of NFKB signaling)
- LEF1 (lymphoid enhancer binding factor 1)
- LIPA (lipase A, lysosomal acid type)
- MAGED1 (MAGE family member D1)
- MAGED2 (MAGE family member D2)
- MARCKSL1 (MARCKS like 1)
- MT1X (metallothionein 1X)
- MT2A (metallothionein 2A)
- MX2 (MX dynamin like GTPase 2)
- MXI1 (MAX interactor 1, dimerization protein)
- OSBPL10 (oxysterol binding protein like 10)
- PDZK1IP1 (PDZK1 interacting protein 1)
- PHYH (phytanoyl-CoA 2-hydroxylase)
- PIP (prolactin induced protein)
- PLIN2 (perilipin 2)
- PPIC (peptidylprolyl isomerase C)
- PRDX6 (peroxiredoxin 6)
- RAB32 (RAB32, member RAS oncogene family)
- SCNN1A (sodium channel epithelial 1 subunit alpha)
- SLC16A6 (solute carrier family 16 member 6)
- SLC1A1 (solute carrier family 1 member 1)
- SLC5A6 (solute carrier family 5 member 6)
- SPOCK2 (SPARC (osteonectin), cwcv and kazal like domains proteoglycan 2)
- SQSTM1 (sequestosome 1)
- SRGN (serglycin)
- SULF1 (sulfatase 1)
- TBX3 (T-box transcription factor 3)
- TFF1 (trefoil factor 1)
- TM4SF1 (transmembrane 4 L six family member 1)
- TMEM45A (transmembrane protein 45A)
- TSKU (tsukushi, small leucine rich proteoglycan)
- TXN (thioredoxin)

Down-regulated or lower (34):
- BIRC5 (baculoviral IAP repeat containing 5)
- CDC42 (cell division cycle 42)
- CRELD2 (CRELD disulfide isomerase 2)
- CSRP2 (cysteine and glycine rich protein 2)
- DLC1 (DLC1 Rho GTPase activating protein)
- E2F8 (E2F transcription factor 8)
- EPAS1 (endothelial PAS domain protein 1)
- EREG (epiregulin)
- F3 (coagulation factor III, tissue factor)
- FGFR3 (fibroblast growth factor receptor 3)
- GPM6B (glycoprotein M6B)
- GRWD1 (glutamate rich WD repeat containing 1)
- IGFBP7 (insulin like growth factor binding protein 7)
- KAZN (kazrin, periplakin interacting protein)
- KIF14 (kinesin family member 14)
- KIF20A (kinesin family member 20A)
- KPNA2 (karyopherin subunit alpha 2)
- MAPKAPK5 (MAPK activated protein kinase 5)
- MECOM (MDS1 and EVI1 complex locus)
- MKI67 (marker of proliferation Ki-67)
- MYB (MYB proto-oncogene, transcription factor)
- NUSAP1 (nucleolar and spindle associated protein 1)
- PLK1 (polo like kinase 1)
- PLXNB2 (plexin B2)
- PTN (pleiotrophin)
- PXMP2 (peroxisomal membrane protein 2)
- RACGAP1 (Rac GTPase activating protein 1)
- RFC2 (replication factor C subunit 2)
- SELENOW (selenoprotein W)
- STMN1 (stathmin 1)
- TMSB15A (thymosin beta 15A)
- TOP2A (DNA topoisomerase II alpha)
- TYRP1 (tyrosinase related protein 1)
- VGLL4 (vestigial like family member 4)
